Organism: Homo sapiens
Source: BioGRID ORCS
Library: Avana (CRISPRn, knockout, Cas9)
Format: Pool, negative selection
Genes scored: 17670
Analysis: CERES
Hit criterion: Score.2 (FDR) < 0.05
Study: Meyers RM (2017), PMID 29083409

Hits (1828):
RAN, TBC1D3C, PSMB3, POLR2L, BUB3, EEF2, AIRIM, YRDC, UTP4, RPL23, SARS1, PSMD14, PSMD7, CHAF1B, CCT3, PSMB6, RPL37, CDC123, POLR2J, RPL12, SNRNP200, DONSON, EIF2S1, KIF11, DPAGT1,
SS18L2, TXNL4A, RRM2, KPNB1, SNRPD1, SRSF2, CDC16, PSMA3, PSMB4, CDCA8, FAU, ATP6V1B2, RPS15A, PRPF19, DDX49, VPS25, TUBB, ANKLE2, FARSB, LUC7L3, DYNLRB1, ATP1A1, PSMA1, CCT4, CDK7,
CDK1, PAFAH1B1, POLR3A, MED30, RPL4, RPP21, RPL11, HAUS1, POLR3K, TRMT112, SNRPF, COPB1, WEE1, BUD31, ATP6V0C, SMU1, POLR2I, RPS20, YARS1, MASTL, HNRNPK, SUPT6H, NELFB, GEMIN5, CPSF4,
NEDD1, SNRNP25, RPL9, ETF1, SNRPA1, SNRPB, RPS13, INTS11, RPS29, PRELID1, UTP15, MIS18A, GINS2, LONP1, RNPC3, CENPW, TAMM41, ORC6, POLR1C, RPL27, VCP, TBC1D3H, LTO1, PCNA, WDR43,
RPS11, RPL10A, TCP1, CDC45, RUVBL1, EXOSC8, RUVBL2, MYC, PDCD2, DAD1, SBDS, RPL19, MAK16, SF3B4, LRR1, RAE1, WDR82, NIP7, RPAIN, RNGTT, ALDOA, TUBGCP2, RACK1, CHEK1, NCAPG,
CHMP6, AARS1, NOP56, ZMAT2, NOP58, PLK1, PPWD1, RPS6, RPL18A, PMPCB, POLD3, WDR74, TSR1, ALG2, MMS22L, RAD9A, RPS8, SF1, THAP1, SFPQ, RPS3, SRBD1, POLR2B, DBR1, SDE2,
POLR3H, YARS2, EIF3A, CDC20, EIF4A1, RPLP0, FBL, RPL32, ZNHIT2, WDR75, ATP6V1F, PUF60, SRSF7, CIAO3, TIMM10, PSMA6, HEATR1, TIMELESS, TAF1C, KARS1, NCBP2, NACA, POLE, DNAJC17, SNAPC1,
ARL2, NUDT21, RRM1, HNRNPH1, SF3A1, AFG2B, PSMB5, DDX56, RFC3, DTYMK, POP5, NDC80, CDT1, MARS2, PFDN2, RPLP2, DHX37, SPC24, POLE2, EIF3CL, SOD1, SRP14, ZBTB11, PRPF8, CLTC,
TARS1, DCLRE1B, SF3B3, MCM7, KIF18A, PSMD3, CDC5L, HSPE1, MCM4, KRR1, ARMC7, RPS9, ELP5, DHX33, CHMP2A, RBBP6, GAPDH, WDR18, RPL7A, MARS1, PRPF38B, SRSF3, SF3A2, PRPF31, CIAO2B,
DDB1, SNAPC5, MRPL53, ATP6V0B, POLR2D, DMAP1, POLR2A, DUT, POLR2C, TINF2, RRP12, SCAP, COPS6, TMED7, KTI12, RCC1, EIF2B3, GINS1, CHMP5, RFC2, XRCC6, EEF1A1, CRCP, POP7, RPL31,
MED6, PDCD11, H3C15, RPS16, MED11, SAE1, RPL18, EIF3E, RPL17, ZPR1, RPL7, USP36, INTS3, TXN, RSL24D1, LSM2, CDC7, BMS1, CFAP298, TOP2A, SSU72, ELOB, LETM1, GSPT1, EIF1AD,
UBL5, NUP43, INTS9, SLU7, RMP64, SNRPD2, FNTB, SF3B5, PSMA2, KANSL3, SAP30BP, RPL8, SF3A3, LSM8, NDUFB6, U2AF2, RPP40, IARS1, SSRP1, RBM8A, ANAPC4, TRAPPC1, PPP1R2, EMC3, CHERP,
HYOU1, WBP11, RPS12, ESPL1, RPL3, PSMC5, RPS24, USP5, RPL24, UBE2M, TBCB, PSMG1, TAF6, RPS18, PPP4C, NOL10, SYS1, MDN1, HSPA9, ATP6V1G1, SMG1, RBM25, ROMO1, PSMD4, XPO1,
RPS19, WDR77, CDC27, RABGGTB, CDAN1, PSMG4, DHX8, PCBP2, CIAPIN1, OIP5, BIRC5, NCAPD3, DHDDS, ATP6V1A, GPN2, EXOSC6, CIAO1, FEN1, PKMYT1, MRPS23, CCNA2, POLR1F, RPL14, ATP5ME, COPG1,
MED8, BRF2, HSPD1, DTL, PWP2, PPP2R1A, SLC39A7, QARS1, DDX27, COPS5, TPI1, PPP1R10, RPL23A, MRPL33, NIFK, CPSF1, NUP93, ILF3, RSL1D1, HSPA5, VHL, GARS1, CTCF, HNRNPU, CNIH4,
CYC1, MIS18BP1, POLR1A, FMC1-LUC7L2, MRPS11, SNRPE, SAP18, EIF3D, GRPEL1, ANAPC11, FOXD4, MTBP, NUP85, TRIAP1, CSTF1, BORA, PFDN6, TPR, NOC3L, IPO9, PSMA7, VMA22, SOX10, CNOT3, SETD1A,
NCBP1, WDR5, RPL13, NARS1, THOC7, PRMT5, NELFA, TRRAP, PELP1, PSMC6, ESF1, CDC23, DDX55, XAB2, PSMA5, RPS14, EIF5, DPH3, MRPL57, AURKB, NUS1, PCF11, HDAC3, EXOSC1, NOL9,
PSMD6, RBBP8, MRPL10, RPS3A, RPS28, RPS27A, PHF5A, SEC61A1, MRPL49, INTS5, EIF3G, RRS1, VPS13D, HNRNPC, EIF3B, PSMD1, RPL27A, GEMIN6, MRPL43, CACTIN, RGPD6, RPL6, UFD1, PPA2, NOC4L,
CENATAC, DDX41, ACTR1A, FAM25G, MRPL21, SUGT1, GPN3, PPA1, UBE2N, GINS3, SMC2, RPN2, WDHD1, RBM22, RPAP1, RBM17, NOP9, PCBP1, CHORDC1, SMC4, MFAP1, MRGBP, UTP20, SPOUT1, EARS2,
IMP3, CINP, MAT2A, DCTN6, EP400, TRNT1, PMPCA, RPP30, NVL, OSGEP, MCM5, XRN2, NUP88, ELP1, CAPZB, ECT2, PSMC3, AK6, RPL35, NFS1, ST20-MTHFS, PRPF38A, PRIM1, PTPA, POLR2K,
XPO5, PRMT1, RPS2, MCM2, EXOSC4, RPL5, MRPL16, UBR4, DDX10, MRPS21, POLR3E, EBNA1BP2, FBXO5, SUPT5H, ZNF407, ATP5F1B, PAM16, CCNH, TUT1, PNPT1, SNAPC2, PHB1, NOL6, ADSL, RACGAP1,
GUK1, CHMP4B, SF3B1, GFER, ANKRD20A2P, YJU2, MLST8, PMF1, URB1, BOP1, NOP14, SRSF11, ZC3H18, NCAPG2, TRAPPC4, RNMT, CENPA, CTU2, CHAF1A, CHD4, BYSL, OR4F4, PSMG3, PPP1R8, TTI2,
DDX23, ACTR2, POLR3D, SCFD1, CTPS1, SMC3, MCM6, RPLP1, ATP5MF, HAUS5, U2SURP, PDAP1, SDHD, ILF2, CYCS, PABPN1, TONSL, SLC7A5, RPS25, NCAPD2, NPIPA1, RPP14, EMC1, THOC1, CLNS1A,
TTC27, JAZF1, MMS19, NFYC, SNU13, GTF2A2, ACTL6A, SNW1, SEC13, XRCC3, PPP6C, RAD21, RBM19, COG3, NDUFB10, PAXBP1, TOMM22, NOB1, UQCRH, EIF3I, HIRA, TRAPPC8, TAF5, SF3B2, NSF,
SNRPC, RPA1, PLA2G10, WDR3, NUP133, GMPS, CSTF3, SON, RRN3, BRIX1, SNRNP40, COPB2, DHPS, H2BC4, AURKA, GPS1, SRP72, UBE2D3, PAK1IP1, NPLOC4, SBNO1, GPN1, KIF23, PPAN, MRPL18,
CDC42, IARS2, DHX15, ISCA2, NAT10, CENPN, POLR2E, DERL2, MED26, SNRNP27, IK, NAA15, H2BC11, EXOSC10, MTPAP, TUBA1C, NOL7, PDRG1, NOP2, SLC7A6OS, COASY, COA7, CDCA5, EGLN1, MOCS3,
NDUFS5, RBM48, RPA2, CLP1, DARS1, GLRX5, MAD2L1BP, ZNG1B, DDX21, H2AC20, CRNKL1, RIOK1, INTS4, NEDD8, SNIP1, INTS6, SART1, INTS1, DNAJC9, CDK9, MRPL4, NUP62, CARS1, ATP2A2, DDX24,
MTOR, PRPF3, RBM28, ATP5F1D, ARIH1, SACM1L, TAF8, UBTF, UBC, PRC1, VPS51, TANGO6, KCMF1, MCMBP, SMN2, RABGGTA, CPSF3, CRKL, WARS1, SRFBP1, RIC1, DDX54, LRPPRC, WDR12, TRA2B,
GLE1, PPP1R11, CHCHD1, CENPK, RPS17, MRPS34, PGS1, TICRR, MAD2L2, GRSF1, HARS2, LYRM4, TBCC, RBBP4, SMARCB1, STIL, COX17, SYF2, WDR7, ACTR8, RPE, ECD, PKM, TELO2, SRCAP,
TSFM, SEH1L, NOP16, PTPN23, CMPK1, BOLA2, MCL1, SNAPC3, PRPF40A, PSMD13, DYNC1H1, PSMB2, NRDE2, TMEM258, RPL15, POLR1E, SENP6, HINFP, MRPL41, COPS8, RHOQ, DCTN5, GTF3A, VPS41, MPHOSPH10,
CEP131, EIF3M, MRPL27, ISCU, TPX2, AAMP, GTPBP4, MRPS14, MCM3, TBCA, BRAF, RBM39, CCDC86, ELAC2, H3C13, FAM86B1, EEF2KMT, DNAJA3, SLC25A3, EIF2B2, LSM7, TERF2, RNPS1, DNM2, EXOSC2,
EEF1G, MRPL15, CTDP1, EIF2B4, THOC3, NRF1, RPL34, WDR1, DNAJC11, UBA2, NLE1, RPL36, SUPV3L1, GRWD1, TRAPPC3, IPO13, TBL3, CUL2, MRPS22, PIK3C3, CDC37, DYNC1I2, TOMM40, NXF1, CCND1,
AFG2A, MRTO4, IMP4, DHX16, GTF2B, ZNF830, HMGCR, DDX18, PTPMT1, NHLRC2, UQCRC2, NDUFS3, DENR, DDN, ZEB2, INCENP, SDHC, NOM1, ARCN1, PSMC1, CDC6, POLR3B, SRRM2, MVD, FCF1,
HNRNPM, METTL3, EWSR1, TTI1, WNK1, NDUFA8, POP1, UTP18, ZNF574, DDX51, TICAM2, TMX2, METTL1, PFDN1, ELL, CTNNBL1, COPA, PRPF6, TNPO3, EIF6, NSMCE3, KIF18B, DDX42, SOD2, CEBPZ,
MRPL39, MRPL12, EIF4A3, AP2S1, RPL26, MRPL38, RPS15, ELP6, BANF1, HYPK, POLG2, YEATS4, IPO11, NDC1, NUDC, CCT5, HSPA14, GTF3C1, NMT1, NUCLEOLIN, NAPA, LSG1, FXN, PLK4, TADA2A,
EMC6, MIPEP, SNAPC4, PPP1R12A, CDK11A, COQ4, CSNK2B, ANAPC2, CUL1, PDCD6IP, THAP11, RAB26, TPT1, EIF1, AQR, ZFP69B, SNRPD3, KIN, MVK, CSE1L, FDXR, RRP15, NDUFA6, POLG, SCNM1,
COX7C, SASS6, MCM3AP, TOP3A, CDIPT, PSMA4, RPS23, RNF168, MTREX, LINC03124, ZNF207, TARS2, VPS18, DBF4, CENPE, H2AC12, OR4F21, IFITM3, BARD1, BANP, RPL36AL, TAF10, ABT1, DOLK, SMNDC1,
ISY1, RPUSD4, RARS2, ACTR6, MRPS35, MED17, PHB2, PSMD2, ALG1, NUP153, OTOP1, ATL2, RRP7A, SNRNP35, PET117, WDR25, MRPS18B, NUF2, TSPYL5, SNRPG, H2BC13, EPRS1, ERH, ZNHIT3, CCT2,
RPAP2, ALG14, METTL17, AHCYL1, DPY19L2, PSMC2, RUMY2, TUBB8, VARS1, KRABD5, RPAP3, TLN1, U2AF1, NUP160, DNM1L, USP17L5, NDUFS2, NPAT, NFATC2IP, MTG2, CPSF2, SART3, PSMG2, PRKRA, POLR1H,
MRPL34, PABPC1, ZMAT5, TLCD1, SURF6, EIF3F, NUP205, PNKP, MRPS6, TSG101, CCDC59, NOTCH2NLA, PDCD6, LAMTOR2, SMG5, GOLGA8K, RPL41, SOX9, NDUFAF8, SNUPN, AQP7, RPN1, NUBP1, NAA50, DR1,
RPA3, TUBGCP4, RPL38, RPP25L, EIF4E, POTEG, BRF1, VMA12, TAF7, PPP1R7, ANAPC5, RRP1, SNF8, FRG2, ABHD11, RBBP5, EXOSC3, ELP3, RNASEH2C, NHP2, DNAJA1, TEDC1, ZNG1C, PPP1R15B, IPO7,
MARCHF9, KCTD10, KANSL2, SUMO2, H2AZ1, SPATA31A6, AHCTF1, TIMM29, RNF4, NDUFC2, TARDBP, FDX1, GMPPB, PHAX, DDX11, NUMA1, NOLC1, COPS3, NDUFAB1, C1QBP, DDOST, STAMBP, MZT1, NUTF2, KRI1,
GNL3, LAMTOR4, MNAT1, COX11, KRTAP4-2, MAPK1, PPIL4, TIMCC, TUBGCP3, CMTR1, NSMCE1, YBX1, SNRNP70, PSMB7, DNAAF10, BICDL2, SRSF1, POLR2F, TEDC2, ABCE1, PGD, MRPS31, CKAP5, PFDN4, HUS1,
PCID2, ZNHIT6, CHCHD4, RAD51D, EIF3H, TERF1, SPC25, UTP3, ELP2, WDR24, EIF4B, AHCY, NDOR1, ELOA, HARS1, BUD13, STRAP, C17orf58, E4F1, GTF2E1, NDUFS8, RPRD1B, ABCF1, RPL17-C18orf32, ATR,
DCTN2, TUBGCP6, COPE, NUP98, CCNL1, INTS7, TFAP4, HJURP, BRD4, TWNK, PI4KA, TEX10, ARGLU1, VIRMA, NASP, BRCA2, GTF3C5, USP7, RPSA, H2BC18, MRPL23, SUPT16H, EIF2B1, NDUFAF3, CTR9,
FAAP20, ENO1, NOL8, AARS2, GLRX3, RCC1L, GEMIN4, ZNF692, HMGCS1, ZBTB17, PSME1, RPL37A, PABIR1, NMD3, IMPDH2, NDUFB7, MRPS5, UBR5, SRRM1, PYM1, AFG3L2, RPIA, MYBBP1A, MRPL32, PMVK,
ARGFX, CCT8, ALG11, POLR2G, CACNB3, SRSF6, RBAK-RBAKDN, WDR55, BRK1, HAUS8, NUDT4, PTCD3, RIOK2, RBM14, INTS12, MEPCE, PPP2CA, BUB1B, MRPL35, GTF3C6, MSTO1, MDM2, UQCRFS1, LARS1, YY1,
RGP1, PSMD12, SMARCA4, RFT1, BUD23, SGF29, ADRM1, TEPSIN, COQ2, DCTN3, POLR2H, ELOA3BP, MRPS18C, DHX36, TTF2, ATP5F1C, ASF1A, H2AC8, PPP1CB, SRP54, RNF8, XRCC5, HNRNPR, TMA16, POLR1B,
ADNP, NUP155, ORC1, DICER1, UTP23, H2BC21, RANGAP1, NUP107, GBF1, H2BC6, NUBP2, NUCB1, BUB1, CFAP119, SYMPK, NOC2L, TAF12, PAQR4, COQ7, RPS7, HAUS6, PPIA, GTF2H1, TAF1D, TFAP2C,
ATP5F1E, SMC5, OSTC, PSMB1, ACTB, CYP27B1, ATP6V1E1, PNN, RFC5, METTL16, JMJD6, LSM3, ARHGAP11B, TMSB10, PHF12, ZNG1E, PRPF4, CWC22, COPS4, ALG1L1P, HAUS4, RRAD, NFYB, DDX47, HAPLN2,
NAF1, MED18, NDUFA11, MRPL17, CLSPN, LINC02875, URI1, WDR46, NDUFAF1, COX5A, SHQ1, GNL2, ZNF687, PFDN5, PARS2, EMC4, MED19, NDUFB9, UBIAD1, UNC50, SMG7, SLC3A2, TACC3, COX4I1, GGPS1,
ARF4, TOMM20, RNF40, CFDP1, ANKRD36, DNAJC8, CDC73, MED28, ZNF559, INS, COX18, SRSF10, UROD, DDX1, DRG1, USP10, C19orf53, YKT6, CAP1, KLC2, CEP43, NAA25, SPCS2, RPF1, MRPS18A,
PELO, EIF2S2, HCFC1R1, MRPL55, PPRC1, SPCS3, TRAPPC11, EIF3L, BCS1L, ATP23, ADAT2, CDK4, ALYREF, PSMD11, EIF5A, ANAPC1, NBPF3, DIS3, GEMIN7, UPF2, TFAM, CPSF6, LCMT1, ZBTB35, DLD,
MRPL46, SAP130, MED9, VDAC1, NDUFA5, PPM1G, THOC6, POLR3C, NDUFB2, CWF19L2, FNTA, PIGH, SRP19, ACTR10, SMARCE1, RAD51C, KLF7, KATNB1, DHX9, DOHH, RTRAF, H2AC13, TTC1, TIPRL, MRPS10,
URB2, TBP, DNAJC13, USP8, SCD, THAP12, BAP1, RPS5, SEPHS2, KIFBP, FTSJ3, GSTT2B, THG1L, EFTUD2, NUFIP1, COG4, UCHL5, COPZ1, SETDB1, SEC16A, TUBG1, ISG20L2, LIN54, GJA3, EEF1E1,
MTRFR, JOSD1, PPIH, MRPS24, COX5B, MPZL1, TUBGCP5, ERVW-1, TVP23C, HAUS3, BRD1, FAM219A, SARS2, PPY, FERMT2, ZSCAN20, C16orf86, STAT5A, SIN3A, RBMXL1, TSEN54, VMP1, HOXD13, CENPT, PC,
H2BC3, MRPL50, NAE1, XYLT2, SLC25A10, MTERF3, GTF3C2, LIPT1, GTF2F2, UTP11, CEP192, BRCA1, GINS4, KRTAP5-7, TM7SF2, MRPS12, HMGA1, VPS28, NFATC2, EMC7, CDK2, MRPL1, YPEL1, MRPL19, GAR1,
NDUFS1, CENPP, TIMMDC1, NOP10, OR1D2, ATIC, ANAPC13, H2AX, PGAM1, TMED8, NOA1, H1-1, BCDIN3D, RPS27, DDX59, ATP1B3, EXOSC7, COX6C, TIMM22, METTL23, MRPL14, MFN2, CSH2, TP53RK, FARSA,
COG6, NUP54, SLX1A, TSPAN31, FNDC10, WDR54, MRPS9, CCNT1, ESPN, MRPL13, PSTK, TNFRSF12A, PAICS, CCT6A, MYG1, NFKBIE, ACIN1, GOLGA6A, CDC26, MZF1, LLPH, GFM1, E2F6, VPS54, GGTLC2,
CCAR1, MRPL45, BTF3L4, TIMM44, FANCF, CENPH, PRKAG1, NOL11, PSMD8, WDR48, MTERF4, TXN2, HMGN2, LCN6, MIOS, MTRNR2L8, UPF1, LTB4R2, PPARGC1B, PRORP, SGO1, NDUFB8, RAC3, SSBP3, GET4,
BRMS1, YAE1, UBQLN4, NDUFAF7, POLD1, MAX, FANCM, ANKRD54, FARS2, TCOF1, STARD7, ANKRD11, METTL14, RANBP2, COX10, EIF2B5, PES1, COG1, ZCRB1, YPEL5, CEBPB, EPOP, NMRAL1, LCE1C, H2BC15,
LRRC37A3, ATRIP, TLK2, GNB1L, RBM38, STRN, OR3A3, ICE1, WARS2, WBP1, MST1, NPL, ZC3H8, SFSWAP, PTK2, ACO2, KRTAP21-1, PIGS, UTP25, NCAPH2, RSAD1, MRPL24, ATP5MG, GATC, COX19,
RPS19BP1, RAC1, IPO5, SURF1, CENPX, CIT, FOXD4L6, HNRNPA2B1, GET1, CCDC184, CHCHD2, FNBP4, HNRNPUL2, MARCKS, TOE1, H2AC4, TFIP11, SERINC4, SREK1, ELL3, GDE1, SCO1, PALB2, ZNF24, TIMM23,
PMM2, KDM2A, RHBDF1, MKRN1, MICOS10, INO80, ILK, SERBP1, C1D, PXN, NSMCE4A, TWF1, MRPS16, TRPM7, CERS2, MBTPS1, H2AC18, AKIRIN2, FOXM1, TIMM13, CPOX, TAF5L, GET3, ZNF629, FAF2,
MRPL40, RAD54L, PDCD7, NKAPD1, AGAP5, ZNF492, KAT8, PRPF18, TTC14, SLC44A3, NRBP1, CENPC, SKA3, HSF1, GTSE1, URM1, PDS5A, MRPL2, PIGW, DDX39B, H3-3A, NR2C2AP, NDUFA2, TFRC, PTCD1,
EEF1B2, ATP6V1D, UQCRC1, UBA3, AMD1, UQCR10, CPNE7, TPP2, NDUFB4, HGS, IQCC, PDPK1, YJU2B, SRPRA, PRUNE1, H2BC14, CEP97, PEF1, COX20, OR11H1, CEP295, HNRNPA0, ARL4D, DSCC1, RCL1,
KIF14, MAP1LC3B, CDK5RAP2, PRELID3B, CCDC174, OVCA2, MED29, PDCD5, TADA3, COX15, TOPBP1, SNAP23, COIL, TAF6L, SLC25A22, HEMK2, EFL1, TUBA1B, OR1J1, CFD, NEK2, GTF3C4, CAST, CARS2, TKT,
ARMC5, MSRB1, SMG6, ALG12, H3C1, MRPS2, PRKRIP1, RPL13A, PIGX, UFM1, HOXC10, DNTTIP2, PLGLB2, CLCC1, DPM1, SIGMAR1, KIF22, CNOT1, PRR5-ARHGAP8, RTCB, USPL1, GSDMA, RRAGA, ACTG1, EXOSC5,
TGS1, ARPC3, FGF10, TADA1, MED22, TFDP1, SDC1, FECH, POLR3F, POLQ, TBCE, ATP5F1A, TMED2, ANLN, REV3L, TOR2A, HMCES, AURKAIP1, DTD2, SETD2, KIF2C, SDHB, APC, LENG8, HAPSTR1,
UBE2I, BPTF, ATP5PB, ZNF622, DDX20, CTU1, C1QTNF4, SPTLC1, 729574, PYROXD1, PWP1, SSR1, CCDC85B, ZFP90, TRAPPC5, TMEM127, PAF1, C8orf76, CDC42SE1, FIP1L1, SINHCAF, NSUN4, TRIM46, PTTG1, KAT5,
TBX6, TP53TG3C, UQCC4, FAAP100, SLC35B2, DDX6, STX18, TSEN2, SHCBP1, SKIC8, TMEM69, UBE3D, UBE2J2, BDP1, KRTAP10-1, IKBKE, FOXRED1, PARD6G, ELMOD3, PARD6B, MED7, TUBB3, PPAT, CRLS1, XRCC1,
WDR73, DARS2, ING3, DROSHA, PPP1CA, SLC38A2, VPS33A, POLE3, ACLY, PDP2, CAMLG, NOS1AP, INTS10, XPOT, GCN1, MYO1H, AASDHPPT, DRAP1, BCAS2, EED, NUP50, SEC63, HLA-C, FCGR1BP, CCDC6,
NBPF11, MAIP1, RNF14, DHODH, AVIL, UPF3A, MINDY1, C1orf74, GTF2E2, MOG, RAD1, CS, METTL25, MT2A, TSEN34, EIF3J, UBE2C, C8orf33, UBE2L3, DPM3, ETFB, MAPKAP1, TTC4, MRPS26, NOL12,
H1-2, C2orf68, PSMD9

Screen: Cell-essential genes in HT-144
To identify gene hits at an FDR < 0.05, ORCS estimated FDRs for the CERES Avana dataset using customized gold-standard positive and negative sets of genes. The custom positive set included genes essential in at least 90% of cell lines in both the CERES Avana dataset (PMID:29083409) and the 10 lines included in Bertomeu et al. (PMID:29038160). The custom negative set included genes essential in zero cell lines from one of the two datasets and in <=10% of the other dataset.
Cells: HT-144 (Melanoma Cell Line)
Setup: Timecourse, 21 Days
Phenotype: cell proliferation
